Organism: Homo sapiens
Source: Enrichr library LINCS L1000 Chem Pert
Set type: genes differentially expressed after treatment with a drug or compound
Resource: https://clue.io/

Up-regulated or higher (10):
AAK1, ADH5, C6orf62, CA12, CA4, CCNL2, HDAC6, NAXD, NOTCH1, TWF2

Down-regulated or lower (2):
- IER3IP1 (immediate early response 3 interacting protein 1)
- TOR1A (torsin family 1 member A)

Set: CPC005 MCF7 24H-metergoline-10.0
